# CRCGN016_MCF10A.TP53.M_24H:I14

Organism: Homo sapiens
Source: Harmonizome dataset Carcinogenome Chemical Perturbation Carcinogenicity Signatures
Set type: small molecule perturbation
Association: gene-small molecule perturbation associations by differential expression of gene following small molecule perturbation
Measurement: gene expression by L1000 assay

triphenyl phosphate 33.1 um perturbation at 24 h in MCF10A.TP53.M (Carcinogenome)

Increased expression (3):
- UGDH (UDP-glucose 6-dehydrogenase)
- PKIG (cAMP-dependent protein kinase inhibitor gamma)
- RFX5 (regulatory factor X5)

Decreased expression (11):
- LRP10 (LDL receptor related protein 10)
- FPGS (folylpolyglutamate synthase)
- CD58 (CD58 molecule)
- TRAPPC3 (trafficking protein particle complex subunit 3)
- RBM34 (RNA binding motif protein 34)
- NRIP1 (nuclear receptor interacting protein 1)
- IGFBP7 (insulin like growth factor binding protein 7)
- TCEA2 (transcription elongation factor A2)
- RGS2 (regulator of G protein signaling 2)
- HOXA5 (homeobox A5)
- DNAJB1 (DnaJ heat shock protein family (Hsp40) member B1)
